Organism: Homo sapiens
Source: Enrichr library LINCS L1000 Chem Pert
Set type: genes differentially expressed after treatment with a drug or compound
Resource: https://clue.io/

Up-regulated or higher (18):
- ANGPT2 (angiopoietin 2)
- ASMT (acetylserotonin O-methyltransferase)
- CMKLR1 (chemerin chemokine-like receptor 1)
- CYP39A1 (cytochrome P450 family 39 subfamily A member 1)
- ETHE1 (ETHE1 persulfide dioxygenase)
- FUBP1 (far upstream element binding protein 1)
- KAT7 (lysine acetyltransferase 7)
- KERA (keratocan)
- KHDRBS3 (KH RNA binding domain containing, signal transduction associated 3)
- MTMR7 (myotubularin related protein 7)
- NPRL3 (NPR3 like, GATOR1 complex subunit)
- PGAM1 (phosphoglycerate mutase 1)
- PPP1R14B (protein phosphatase 1 regulatory inhibitor subunit 14B)
- SOD2 (superoxide dismutase 2)
- SOX11 (SRY-box transcription factor 11)
- SPINK2 (serine peptidase inhibitor Kazal type 2)
- SRC (SRC proto-oncogene, non-receptor tyrosine kinase)
- TSPAN3 (tetraspanin 3)

Down-regulated or lower (9):
- ACTL7A (actin like 7A)
- FRS2 (fibroblast growth factor receptor substrate 2)
- GINS2 (GINS complex subunit 2)
- GPX1 (glutathione peroxidase 1)
- ICAM1 (intercellular adhesion molecule 1)
- NMT1 (N-myristoyltransferase 1)
- OR10J1 (olfactory receptor family 10 subfamily J member 1)
- SGF29 (SAGA complex associated factor 29)
- SMYD3 (SET and MYND domain containing 3)

Set: CPC015 MCF7 6H-sulpiride-10.0
